Silenced gene: KIF3C
Species: Homo sapiens
Database: CM4AI KOLF21J CRISPRi Gene Perturbation Atlas, Harmonizome

Up-regulated genes (231):
ACOT12, ADAM7, AFG3L2, AHCTF1, AKAP1, AKAP11, AMER2, ANGPTL6, ANKRD13D, ANKRD2, ANKRD53, ANXA10, APOBEC4, ARL4A, ASIC4, ATP10B, AXDND1, BGN, BICD2, BORCS7, BPIFC, BTBD3, BTN1A1, BYSL, C10orf90,
C22orf31, C7orf57, C8G, C8orf74, CARD9, CARNS1, CATSPER3, CATSPERH, CCDC42, CCDC70, CCDC9B, CCL25, CCN3, CD8B, CDKN2A, CELA2A, CELA3A, CFC1, CFP, CHRDL2, CHRFAM7A, CHST4, CHST5, CIDEA, CLDN2,
CLEC12A, CLEC14A, CNOT11, COX8C, CRYAA, CXCR6, CYB561D1, CYP2A6, CYP2D6, CYP3A43, DCP1B, DDX4, DGCR6, DIPK2A, DPP7, DQX1, DYNAP, EBLN1, EDN3, EED, EFNB2, ELAVL1, ELK4, ELOA2, ERFE,
ERLIN1, FAM81B, FBXO39, FCGR3B, FER, FLYWCH1, FPR1, FREM1, FUBP1, GARRE1, GDAP1, GJB4, GLB1L, GNG14, GOLGA6B, GOLGA8R, GPAT2, GPBAR1, GPR75, GRK7, H2BC1, HHEX, HMX3, HRG, HSPB9,
HTR3C, IFITM5, IL22RA1, IL5RA, IPO8, IRS1, IRX4, JAK2, JAML, KCNH3, KCNJ18, KLB, KLHDC4, KLHL6, LHFPL7, LHX2, LOC107986837, LRR1, LSM1, LTB, LTF, LURAP1L, LYG1, MAEA, MAGEB2,
MAGOH, MDFIC, MEIOSIN, MEOX1, MGAT3, MIEF1, MIP, MND1, MORF4L1, MUC22, MYADML2, MYF5, MYH1, MYO16, MYO7B, NAA35, NDRG1, NEURL1B, NOD2, NOX3, NOXRED1, NXPH3, OAZ1, OLFML3, OPRK1,
OR2J3, OR2L2, OTOA, P2RY13, PATE3, PBK, PCDHA3, PCDHAC1, PCDHB4, PCDHGA12, PINX1, PLCB3, POPDC2, POTEF, POU3F2, PRCP, PRDM1, PRIMA1, PRSS54, PSG9, PTH2, PTHLH, PTPN22, QPCTL, RAB5IF,
RANBP3L, RASAL3, RIN3, RNASEL, RPRD2, SCEL, SERTM2, SETD9, SFTPB, SLA, SLC16A1, SLC19A1, SLC22A8, SLC26A4, SLC30A2, SLC37A2, SLC39A2, SLC6A1, SLCO1A2, SMIM22, SMIM38, SMIM47, SOCS1, SPAAR, SPAG6,
SPATA31G1, SPDYE11, SPDYE9, SRGN, SYCP2, TAGAP, TBXA2R, TCERG1L, TCN1, TFAP2C, TMEM229A, TMEM86A, TMIE, TMPRSS3, TSPAN19, TTC36, UBE2L6, UCHL1, UFSP1, UGT2B4, UPB1, USP33, VAX2, VCX3A, VIT,
WDFY4, WDR54, WNT3A, ZAR1L, ZNF485, ZNF835
